# Progesterone-164 mg/kg in Corn Oil-Rat-Liver-3d

Organism: Rattus norvegicus
Source: Enrichr library DrugMatrix
Set type: genes differentially expressed in rat or human cells and tissues after a compound
Resource: https://ntp.niehs.nih.gov/drugmatrix/

Up-regulated or higher (306):
Aasdhppt, Abcb6, Abcc2, Abhd8, Acadl, Acads, Acox2, Acp2, Acsl1, Acsl4, Adh4, Adi1, Adtrp, Agxt2, Akr1c14, Akr1d1, Akr7a3, Alad, Alb, Ammecr1l, Apcs, Apoa1, Apoa5, Apoe, Arf4,
Arf5, Atp5pb, Atp5po, Atp6v1c1, Avpr1a, Babam2, Bcas2, Bola1, Bri3, Bzw1, C17h6orf62-ps1, C18h18orf32, C1h11orf58, C4bpb, C8b, C9, Ca3, Calm2, Canx, Casp2, Cbr4, Ccnt2, Ccr1, Cd302, Cdc42,
Cdh1, Cdip1, Cept1, Ces1e, Churc1, Cideb, Clpx, Cltc, Cmpk1, Comt, Cops4, Cops6, Cox7b, Cpq, Cpt1a, Crabp2, Crem, Crot, Csde1, Ctsc, Ctsl, Cyp2a2, Cyp2c22, Cyp2c6, Cyp3a18,
Cyp3a23-3a1, Cyp51, Cyp7a1, Dctpp1, Ddc, Ddx6, Depp1, Desi2, Dhtkd1, Dnajc15, Dpyd, Dpys, Dram2, Dstn, Dusp11, Dusp7, Dynll1, Dynll2, Eci3, Egfr, Eif2s2, Eif3h, Eif4ebp1, Emc3, Enpep,
Ephx1, Erlin1, F5, Fabp7, Fbxo7, Fem1b, Fkbp1a, Ftcd, Fth1, Galnt11, Gars1, Gc, Gck, Gckr, Gda, Gdi2, Gjb1, Gk, Glyatl2, Grpel1, Gtf2f2, Hacd2, Hacl1, Hadh, Hao2,
Havcr1, Hddc3, Herpud1, Hmgcs1, Hoga1, Hprt1, Hrg, Hsbp1, Hsd17b6, HSD3B, Idi1, Il1rap, Immt, Insig2, Ipo7, Itih3, Ivns1abp, Khk, Klf9, Klkb1, Ldhal1, LOC120101643, Lsr, Maob, Map3k12,
Mbl1, Mgmt, Mpst, Mrpl15, Mrpl18, Mrpl28, Mrpl41, Mrpl43, Mrpl53, Mrps12, Mrps24, Mrps7, Mtarc2, Mtch2, Mterf4, Mxd4, Myd88, Ndufa5, Ndufb11, Ndufb5, Nme1, Npm1, Nqo1, Nr1h4, Nsdhl,
Nudt4, Nudt7, Orm1, Osbpl9, Ostf1, Otc, Parl, Pawr, Pbld1, Pck1, Pdia3, Pdia4, Pdlim1, Pdpk1, Pfdn1, Pfdn5, Pfkm, Pgam1, Pgrmc1, Pigr, Plau, Plpp3, Pnpt1, Polg2, Pon1,
Ppa1, Ppp3ca, Ppp3cb, Prdx2, Prdx4, Proc, Psma1, Psma4, Psma5, Psma6, Psmb10, Psmb7, Psmc1, Psmd3, Psmd4, Psme1, Psmg1, Plp1, Rack1, Rbm25l1, Rcl1, Rexo4, RGD1561181, Rnf128, Rnf7,
Rpl18, Rpl6, Rpp14, Rps17, Rps19, Rps20, Rps3a, Rps8, Rpsa, Rtn1, Sdcbp, Sds, Sec11a, Selenof, Selenoi, Selenow, Serpina10, Serpina3m, Shmt2, Slc10a1, Slc22a7, Slc25a20, Slc37a4, Slc40a1, Slc7a7,
Smim14, Snrpel1, Snx3, Socs2, Sod1, Sod2, Sparcl1, Spcs3, Spp2, Srek1ip1, Srsf11, Srsf5, St3gal6, Stap2, Stx7, Sub1, Suclg1, SULT1C1, Sult2a1, Swi5, Tbce, Tcp1, Timcc, Timm13, Timm23,
Timm8a1, Tmed10, Tmed2, Tmed7, Tmem256, Tmem50a, Tnfrsf9, Tob2, Tram1, Tsc22d3, Tsku, Tsn, Tspan12, Txn1, Ube2b, Ugdh, Ugt2b15, Unc50, Urod, Use1, Uso1, Vdac3, Vps29, Vtn, Vwf,
Washc3, Xirp1, Yipf5, Ywhah, Zfp189, Zfp354a

Down-regulated or lower (294):
Psmb4, Rpl12, Fabp1, Rpl35a, Tln2, Ces1c, Cyp2e1, Ldha, Ccz1, Slc19a2, Vps51, Ndufb7, Hadhb, Hmga2, Phlda3, Slpi, Sec23b, Mst1, Retsat, Mgat4b, Selenbp1, Aox1, C1h19orf12, Pts, Peli1,
LOC100125365, Ccl6, Ppp6c, Rarres2, Gclc, Ppm1a, Prelid1, Eef1b2, Sult1b1, Ttc19, Slc25a25, Cmtr1, Glul, Zfp36l1, Rrp7a, Ninj1, Tsc22d1, Slc27a2, Slco2b1, Capn15, C3, Hspa8, Hp, Wfdc2, Kynu,
Serpini2, Pdia5, C13h1orf115, Dgat2, Dpagt1, Kdelr1, Bsg, Stard10, Napa, Ip6k1, Akr1a1, Upb1, Slc22a18, Pabir1, Lrp1, Oaf, Dus1l, Tacr1, Rpl10, Anapc5, Vkorc1, Msmo1, Hspa5, Mrps35, Vdac2,
Helz2, Aadat, Popdc2, Nr1h3, Nipsnap3a, Plbd2, Glod5, Snw1, Fos, Cox5a, Ppp4r3a, Eif2b4, Urah, Acadm, Asic3, Psmc5, Oxa1l, Anpep, Sparc, Dusp2, Echdc1, Tmem150a, C2, Cp, Perp,
Katnbl1, Smpdl3a, Pxmp2, Fads2, RGD1309362, Prdx1, Manf, Mif, Grhpr, Lipc, C1qb, Ppdpf, Pgap6, Mgst1, Gstt3, Fasn, Anapc11, Fah, Rpl32, Isca2, Rps10, Gcgr, Etfb, Carhsp1, Apoa2,
Nfe2l2, Serpind1, Slc66a2, Cd74, Atp6ap2, Sdhb, Tmem53, Fzd5, Srd5a1, Slc25a30, Tmem205, Aldh6a1, Rps6, Prph, Mrps16, Coa5, Clta, Gdf15, Atp6v0b, Stmn1, Pklr, Slc22a1, Tst, Adora3, Psmc4,
Crym, Tfrc, Atp5mc3, Gsta2, Rnf10, Rbp1, Atp5f1c, Adh1c, Inhbe, Osgin1, Cpb2, Nlgn2, Ibsp, Chpt1, Atp5f1d, Mad2l2, Fam120a, G6pc1, Tubb4b, Arg1, Tars1, Atf3, Atp5mc1, Plg, Serpina3c,
Rps15, Sar1b, Ndufa3, Csad, Ttn, Gstm1, Gsta3, Nptxr, Fbp1, Tmem176a, Gbe1, C1qa, Fgb, Map2k5, Pecr, Acox1, Vegfa, Mgat3, Cyp2c11, Cmbl, Scp2, Grn, Phb2, Lcat, Degs1, Mogs,
Mtarc1, Azgp1, Nrbp2, Cxcl12, Mrps5, Cbs, Ppp1r3c, Ang, Pcbp1, Prodh1, C5l1, Cyp1a2, Chst10, Fetub, Tmed9, Rida, Stac3, Tpsb2, Serpina3n, Pah, Kank1, Aldh3a2, Furin, Lamtor2, Csrp1,
Sumo3, Arap1, Clu, Ahcy, Asgr2, Esd, Tbca, Pmvk, Kmt2b, Mag, Nrep, Sult1e1, Tceal8, Col4a1, Btg2, Serping1, Dusp3, Cyb5a, Bag3, Ier2, Acly, Gamt, Gadd45gip1, Itih4, Hhex,
Abcc6, Prkd3, Ppp2r5e, Kcna2, Hspe1, RGD1565157, Rps11, Stbd1, Stmp1, Ythdf1, Sert1, Pkig, Agt, Rnase4, Acaa2, Sult1a1, Tmem248, Dnase1l3, Ghdc, Hspb3, Os9, Wbp2, Abcb11, Acp3, Serf2,
Lhpp, Cpn1, Mat1a, Baat, Gnmt, Slc25a10, Ehhadh, Lamtor1, Cisd3, Rab38, Cdo1, Apoc1, Msrb1, Smad5, Rpl39, Dapk1, Tpt1, Tmbim6
